Alpha-1 anti-trypsin deficiency C0221757 human GSE1122 sample 281
Homo sapiens, Enrichr library Disease Perturbations from GEO

Study: GSE1122
Set type: genes differentially expressed in disease samples or models against controls
Resource: http://www.ncbi.nlm.nih.gov/geo/

Up-regulated or higher (244):
ACTB, AHNAK, AHR, ALDH3B1, ALOX5, ANXA1, APLP2, AQP3, ARHGEF2, ARID5A, ATF3, ATP1B3, ATXN2, B2M, BCL3, BCLAF1, BMP1, BMP2, BRD2, BTG2, BTN3A2, CALCRL, CALM2, CALR, CAV1,
CCL2, CCL5, CD24, CD36, CD46, CD74, CD81, CDC37, CDKN1A, CFD, CITED2, CLEC3B, CLU, COL6A3, CPA3, CRIP1, CSF1, CSF3, CSNK1D, CTTN, CX3CL1, CXCL1, CXCL2, CXCR4, CYP2B6,
DAZAP2, DBP, DDR1, DDX21, DDX39B, DDX5, DEFA3, DNAJA1, DNAJB1, EDEM1, EEF1A1, EIF4B, EIF4G2, ELF3, EMP1, EMP3, EP300, EPAS1, EPHA2, EPHX1, ETS2, F3, FAM193A, FBLN2, FCGR3B,
FCGRT, FGFR3, FHL1, FLOT2, FOS, FOSB, FSCN1, FSTL1, FTL, FTO, FUS, GEM, GLUD1, GNAS, GNLY, GPX4, GSN, H1-10, H3P6, HBEGF, HLA-A, HLA-DMA, HLA-DPA1, HLA-DPB1, HLA-DQA1,
HLA-DQB2, HLA-DRA, HLA-E, HMGN2, HNRNPH1, HSF1, HSPA1B, ICAM1, IER2, IER3, IFNGR2, IGHA2, IGHD, IGHG1, IGHG4, IGKC, IGLV1-44, IL1B, IL23A, IL2RB, IL32, IL6, ILF3, IRF1, IRF9,
ISG20, ITGA3, ITPR3, JCHAIN, JUNB, JUND, KLF4, KLF6, LAMP1, LCP1, LDLR, LGMN, LMNA, LOC100132540, LOC100133842, LRRC32, LTA4H, LTF, LUM, LYZ, M6PR, MAP2K3, MAT2A, MATR3, MCL1,
MED24, MFAP4, MMP19, MORF4L2, MSLN, MT1G, MT1H, MUC5B, MYH9, MYO1C, NBL1, NCF1, NCKAP1L, NEAT1, NFKB1, NFKBIA, NPR1, NR4A1, NRGN, NUCB1, ODC1, PALM, PDGFRB, PDLIM1, PFKFB3,
PIM1, PLAUR, PLCB2, PLD3, PLK3, PLSCR1, PNP, PPP1R10, PRRC2A, PSMB9, PTGS2, PTMA, PXDN, RALGDS, REL, RELB, RGL2, RGS16, RGS2, RHOB, RPL28, RPL37A, RPS27A, RPS6KA3, RRAD,
SAFB, SCGB1A1, SDC4, SELENBP1, SERPINB1, SERPING1, SFTPA2, SFTPB, SIK1, SLC11A1, SLC25A1, SLC2A3, SNURF, SPTBN1, SRSF3, SRSF5, STIP1, STXBP1, SUSD6, TAGLN2, TAX1BP1, TFF3, TGM2, THBD, TJP1,
TM4SF1, TM9SF1, TNFAIP2, TNFAIP3, TNFSF10, TNXA, TNXB, TPSB2, TRA2A, TRAM1, TRIB1, TSC22D1, USP11, VGLL4, WFDC2, XBP1, XRCC5, YWHAZ, ZFP36

Down-regulated or lower (356):
A2M, AARS1, ABCA3, ABLIM1, ACTG2, ACTN1, ACVRL1, ADH1C, ADIRF, AGER, AIMP2, AKR1C1, ALDH6A1, ANP32A, ANP32B, ANXA11, ANXA2, AP2M1, APOC1, APOD, APOE, APRT, AQP1, ARF3, ARPC1B,
ARPC2, ARVCF, ASS1, ATF4, ATIC, ATP5F1A, ATP5F1C, ATP5F1D, ATP5MC1, ATP5MC2, ATP6V0B, ATP6V0C, ATP6V1F, BECN1, BLVRB, BPTF, BRD3, BUD31, C1R, CANX, CAP1, CAPG, CCDC85B, CCND3, CCNI,
CCT4, CCT5, CCT8, CD14, CD151, CD59, CD63, CD99, CDC25B, CEACAM6, CES1, CHI3L2, CLDN5, CLEC2B, CLIC1, CLTA, CLTC, CNN2, COL4A1, COPB2, COX17, COX4I1, COX5A, COX5B, COX6A1,
COX6B1, COX6C, COX7A1, COX7A2, COX7C, COX8A, COXFA4, CPB2, CSRP1, CST3, CTSD, CTSE, CYB5A, CYBA, CYP1A1, CYP1B1, DBI, DCTD, DSTN, DYNLL1, DYNLT1, EEF1B2, EEF1D, EIF1AX, EIF2S2,
EIF4H, EMP2, ENO1, ESD, FASN, FBL, FCN1, FKBP1A, FKBP2, FKBP4, FLNA, FMO2, FTH1, GAPDH, GARS1, GLUL, GOLGA2, GPX1, GPX3, GSTP1, GUK1, GYPC, H2AZ1, HEXB, HLA-DRB5,
HMGB1, HPR, HSD17B10, HSP90B1, HSPB1, HSPE1, ICAM2, ID1, ID2B, IFI30, IGFBP3, IGFBP4, IGFBP6, IMPDH2, INPP5K, IRAK1, ISCU, IST1, ITPK1, KHDRBS1, KRT18, KRT19, KRT7, LAMB1, LAMC1,
LAPTM5, LDHB, LEPROT, LGALS1, LOC100130308, LPL, LRPAP1, LYN, MANF, MAOA, MAP1B, MAP4, MDH1, MGAT1, MGLL, MIF-AS1, MLF2, MPRIP, MRPL23, MT2A, MVP, MYL9, MYLK, NACA, NAP1L1,
NARS1, NDRG1, NDUFV2, NEDD8, NHERF2, NPIPB3, NPM1, NR2F2, OAZ1, OS9, PARK7, PCDHGA9, PDHB, PFDN5, PFN1, PGAM1, PGC, PKN1, PLA2G1B, PLA2G2A, PLAAT3, PLP2, PMP22, POLD2, PON2,
POSTN, PPIA, PPIB, PPM1F, PPP2R5A, PRDX1, PRDX6, PSMA1, PSMA2, PSMB1, PSMB2, PSMB3, PSMB4, PSMB6, PSMB7, PSMC1, PSMC3, PSMC5, PSMD1, PSMD11, PSMD8, PSME2, PTDSS1, PTP4A2, PTPRK,
PTTG1IP, PWP1, QSOX1, RAB31, RACK1, RAD23A, RBM3, REEP5, RHOA, RO60, RPL10A, RPL11, RPL12, RPL14, RPL17, RPL18, RPL19, RPL21P46, RPL23, RPL23AP82, RPL24, RPL27, RPL27A, RPL29P11, RPL31,
RPL32, RPL34, RPL35, RPL35A, RPL36A, RPL36AL, RPL38, RPL39, RPL4, RPL6, RPL7, RPL7A, RPL8, RPL9, RPLP0, RPLP1, RPN2, RPS10, RPS11, RPS15A, RPS16, RPS17, RPS18, RPS19, RPS2,
RPS21, RPS25, RPS27, RPS27AP16, RPS28, RPS29, RPS3, RPS3A, RPS5, RPS6, RPS7, RPS9, RPSA, RPSAP26, S100A10, S100A4, SAA2, SARS1, SCAP, SEC13, SEC14L1, SEC61B, SERINC3, SERPINA3, SERPINB6,
SERPINH1, SET, SFTPA2, SFTPC, SLC1A5, SLC25A3, SLC25A5, SLC25A6, SLC35B1, SLC3A2, SLCO2A1, SLPI, SMAD6, SND1, SNRPC, SOD1, SPARC, SPARCL1, SPCS2P4, SRP72, SSBP1, SSR4, STAB1, TAF10, TAF15,
TAGLN, TBCB, TCTA, TGFBR2, TKT, TLE5, TMEM97, TMSB10, TMSB4X, TOMM20, TPM2, TXN, TXNIP, UBA1, UBA52, UBE2L3, UQCRB, UQCRC1, UQCRFS1, UQCRH, USP5, VCAN, VCL, VIPR1, VWF,
XRCC6, YBX1, YWHAB, ZBTB16, ZNF91, ZYX
